# CPD002 MCF7 24H-chrysene-1,4-quinone-10.0

Organism: Homo sapiens
Source: Enrichr library LINCS L1000 Chem Pert
Set type: genes differentially expressed after treatment with a drug or compound
Resource: https://clue.io/

Up-regulated or higher (109):
ABCA1, ACTG1, ADCYAP1, ADH5, AKR1B1, ALDH3A1, ALDOB, ALX3, AMDHD2, ANKRD12, ANXA2P1, APBA1, APEH, AQP1, ARHGEF3, ARPC2, ATG9A, ATP2B1, BAG4, BNC2, CACNA1G, CAPG, CAPZA2, CARD10, CASKIN2,
CASP5, CCDC106, CCL17, CCL25, CCR9, CD81, CDHR1, CEP76, CFH, CHD1L, CHN2, CLN3, CNTN1, COL1A1, COLGALT2, CPD, CRBN, CREB1, CREB3L1, CREBL2, CRELD2, CROCCP3, CTBP1, CTNNAL1, CYLD,
DDX28, DDX31, DICER1, DKFZP434A062, DNAI2, DNAJB4, EDEM3, ENDOU, EP300, EPHA3, ERGIC3, ERLIN1, FAM149B1, FOXC2, GAPDH, GATA1, HEBP1, HLF, HNRNPAB, HNRNPH2, HSPG2, HUS1, JPT2, KAT7, KAZALD1,
KHDRBS3, KLHL21, LIMCH1, LOXL1, MAP2K4, MELK, METTL4, NOC2L, NPAT, OGT, PKP3, PLCE1, PLEKHH3, PMM2, PNMA2, PPWD1, PRY, PTK2B, PTPRC, REEP5, RPA2, RPAP1, SCYL3, SH3BP5, STIMATE,
SYNGR3, TANK, TBC1D1, UBQLN2, URI1, ZNF148, ZNF586, ZNF821, ZNF83

Down-regulated or lower (127):
CACNG2, CD80, GUCY1A2, ACTR5, CENPA, FBXW4P1, PPIA, ATP6V1D, CLEC7A, IKBKB, CDKL5, DNAJA2, BABAM2, HNRNPC, ELMO1, ADGRE5, ASB8, CDC16, CAPN9, RAB27A, TBC1D31, NUCB2, BTN3A1, COL5A1, ADGRB3,
ARHGDIB, MLLT11, DUSP3, PSME2, KRT8P12, IGF2BP2, FGF18, SACK1E, APAF1, CD4, IMPG1, OXCT1, NET1, EGFR, CDC14A, H2AC8, WASF3, CCDC33, DEGS1, CD84, FXYD3, ASMT, CD40, TIMM17B, CNTNAP1,
ASB1, CNTLN, KIFBP, CTTN, ACTB, CRYBB1, GRK3, AMD1, ZNF79, ZNHIT6, FERMT2, CD86, DCAKD, ARL1, COL4A6, NVL, ARHGAP35, PTPRC, BACH1, NT5DC2, EIF5A, ARL6IP4, GABBR2, EPS8L1, STAT5B,
CES3, DNAJC9, CASK, LSR, WIPF2, ZC2HC1C, ZNHIT3, CD47, GK, ST3GAL5, CAPRIN1, ASTN1, COLEC11, ZNHIT2, ATP5MJ, GATA3, CASP10, DAXX, DNAH3, ABHD2, GPR161, PTK2, APRT, CHST3, CD3G,
JMJD6, CYP1A1, CNOT6, AGGF1, GPATCH3, ALDOC, GABRG2, TGFBR2, TRAPPC6A, COA1, CAP2, ZNF783, ARHGAP33, COX7B, LAGE3, CDK2, ZSCAN12, TOR1A, CLPP, ATP2A3, BCAR3, ILRUN, CACNA1I, APPBP2, ZNF787,
SUGCT, FGFR2
